# Asxl3 Bridges Bap1 Governs GSE145028 2

Organism: Homo sapiens
Source: Enrichr library RNAseq Automatic GEO Signatures Human
Set type: genes differentially expressed between conditions of a GEO RNA-seq study

Up-regulated or higher (250):
PLXNA3, MIB1, BAHCC1, B2M, LMNA, IDH1, TM7SF2, SPRING1, ZCCHC2, TUBB2A, PNPLA2, LLGL2, ESYT2, POLG, H2AX, PPP1R12C, VCL, ARMH4, MYO1E, PDLIM7, CHPF, ACO1, MT-CO1, CALM1, BAIAP3,
PTMS, OSBPL6, LSS, LRCH4, UNC119, TMEM50B, JAK1, EPPK1, JUND, TUFT1, H2BC21, UBR3, RBM14, H1-2, HEXD, NLGN2, ATP11B, IRF7, FGFR1, IRS2, WDR26, ADI1, AKAP13, GDF11, ZYG11B,
TUBB4B, CACNA1B, SUN1, TUBB2B, SPIRE2, FGD6, SLC44A1, CDKN2D, PEG10, ATP1B1, PEA15, USP53, FSCN1, RCOR1, NDRG4, PDPK1, MT-CO3, PDE4DIP, ASAH1, FREM2, VWA5B2, ARL6IP1, PCDH19, FTH1, SERPINE2,
MAPK8IP3, ISYNA1, APLP2, PIM1, FAM234A, ALS2, KCNC3, BASP1, ABCD3, POLR2A, DNM3, EFR3B, NHERF1, LMO4, NPTXR, DESI2, GLG1, SRGAP2, ATCAY, CEMIP2, CSRNP2, MAP1A, ANKRD50, H2AC6, ATF5,
SMARCA2, CTR9, H2AC19, VGF, PCDH17, FTL, PRKCA, JUP, PODXL, LGMN, WDR47, AMPH, ZER1, MAP2K3, OAT, ACTG1, PABPC1, SOX11, FNBP1, H2BC5, EEF2, NEO1, WASHC4, DGAT1, SPTAN1,
MAPKBP1, HK1, JUN, ROBO1, CREG1, MT-ND1, OGDH, AACS, RSRP1, SESN1, POR, PPP1R13B, FASN, HSPA1B, RAP2A, DISP3, SLC22A17, CCNYL1, MAP1LC3B, SRGAP2B, NXN, ALDOC, ABCA7, HELZ2, CGN,
MT-CO2, RRM2B, IQGAP1, LAGE3, AP3B2, PLEC, JAG1, ZCCHC14, CHCHD7, ACSL1, KLHL29, ATOSA, DAAM1, MTRNR2L12, CPNE1, DYNLL2, SLC9A1, EFNB2, ZSWIM6, TLN2, PYGB, PTPRA, BTG1, MXD4, PPL,
SORBS1, VCP, SLIT2, NXF1, SYT11, NPC1, BRD2, H4C15, LTA4H, NPTX2, SDCBP, INPP4A, MT-ND4, PCLO, DOP1B, FLNB, CLK2, RHBDD2, RRBP1, KLF5, TAX1BP3, KNL1, MT-CYB, CNNM4, CADM1,
STIM2, H1-10, GAREM1, H1-0, HEXIM1, BCORL1, FARP2, HSPA2, MYH9, PTK7, PEAK1, RETSAT, HSPA1A, TBC1D16, GRN, LYST, ESYT1, PPM1L, SMIM14, ECE1, ASMTL, FLNA, P3H1, TXNIP, SMPD3,
SESN3, RPS6KA1, MAPRE2, CAPRIN2, SPTLC2, PTPN13, SAMHD1, PDLIM5, CORO1C, PITRM1, UNC45A, PCYOX1, TUBB3, ELAPOR2, CDKN1A, INA, H3-3B, CIRBP, PJA2, TOM1L2, ACTB, NEU1, DCXR, CHST2, TSC22D2

Down-regulated or lower (250):
ABAT, ABCE1, ABR, ADAMTS14, ADD2, ADGRG1, AEN, AGO2, AGO4, AGPAT3, AHRR, ALG8, ALYREF, ANP32A, ANP32B, ASCL1, ATP9A, B3GNT5, BCL2L1, BEND3, BRIX1, BRSK1, C1QBP, CACNA1A, CAMK2B,
CARMIL2, CCDC86, CD276, CDH4, CDK5RAP2, CEP41, CFAP298, CHD3, CHD7, CHN1, CMIP, COA7, COCH, CRACDL, CSDE1, CSRNP3, CTPS2, DARS1, DCLRE1A, DCX, DENND11, DHX15, DLX1, DUSP26, E2F2,
ECPAS, ELAVL4, EYA1, EYA4, FAM171A1, FAR2, FBLN7, FGD3, FLI1, FUBP1, GADD45G, GPR161, GPRC5B, GRIK3, GRIP1, GSE1, GTF2I, GTF3C6, HAX1, HCFC1, HDGF, HIPK2, HMGA1, HNRNPA1, HNRNPA3,
HNRNPD, HNRNPDL, HNRNPH3, HNRNPK, HNRNPM, HNRNPR, IARS1, ICE2, IFNGR2, IGFBP5, ILDR2, INPPL1, IPO8, IRAK1, ISL1, IVNS1ABP, KCTD15, KIF19, KIF26B, KIFC3, KLHL14, KPNB1, LAMB3, LIG3, LPGAT1,
LRFN4, LRRC37A4P, LTAP1, MACROH2A2, MANEAL, MAPK13, MBNL3, MCM2, MCM5, MCPH1, MEAK7, MEOX2, MEX3A, MGAT3, MLLT11, MRPL15, MRPL3, MSI1, MSI2, MTHFD1L, MTMR2, MUC1, MVB12B, MYCL, MYO1C,
MYO5B, NAE1, NALF1, NELFCD, NFATC4, NFIB, NFKB1, NKX2-1, NLGN4X, NME1, NR2F1, NSD1, NSMAF, NUDT3, NUP205, NWD1, PA2G4, PAK1, PBX2, PDE1A, PFAS, PFKFB2, PHF19, PHF2, PITPNM2,
PPRC1, PPT1, PRKAR1B, PROM1, PROX1, PSMC3, PTGFRN, PTPA, PYCR1, RAI14, RAN, RANBP1, RASL10B, RASSF6, RBBP4, RBM24, RBMX, RCC2, RCN1, REPIN1, RGS16, RGS8, RIMBP2, RNF213, RRP15,
RTL6, RUNX1, RUNX1T1, SAXO6, SCN3A, SCNN1A, SENP6, SEPHS1, SEPTIN5, SETBP1, SF3B3, SHISAL1, SIM1, SLC19A1, SLC2A12, SLC36A4, SLC38A8, SLC39A10, SLC43A2, SLC43A3, SLC7A1, SMAD9, SMCO4, SNRPE, SOX1,
SOX4, SPOCK2, SPTBN2, SRC, SRM, SRSF3, SSRP1, ST18, ST8SIA3, ST8SIA5, SYK, SYTL5, TAGLN3, TBL1XR1, TCERG1, TCF12, TCF4, TFDP1, TFDP2, TGFBRAP1, TMEM184A, TMPO, TNS3, TOMM40L, TOX,
TP53, TP53I11, TPM4, TRIT1, TRPM8, TTC39C, UBL4A, UFC1, URB2, USP21, USP24, UTP20, VPS52, XPOT, XRCC5, ZBED1, ZFAT, ZIC5, ZMPSTE24, ZMYND8, ZNF326, ZNF362, ZNF462, ZNF532, ZNF827

Study: GSE145028
